Gata6 KO mouse GSE11165 sample 1165
Mus musculus, Enrichr library Gene Perturbations from GEO

Study: GSE11165
Set type: genes differentially expressed after knockdown, knockout, mutation or overexpression of the named gene
Resource: http://www.ncbi.nlm.nih.gov/geo/

Up-regulated or higher (271):
Rps15a, Bnip3l, Fhl1, Rpl27a, Pgk1, Atp8a1, Mt2, Pls3, Naxe, Aldoa, 1110006E14RIK, Tmem212, Sec61g, Rplp1, Mt1, Tst, Hp, Ccng1, Hba-a2, H2bc4, Sptssa, Ppic, Krt18, Paip2, Rplp0,
Rpl10a, Ldha, B230214O09Rik, Isca1, Tpi1, Itm2b, Ugt1a10, Ndufa1, Rps23, Sat1, Swi5, Mien1, Sftpd, Hbb-b1, Mgp, Id3, Tceal9, Ndufa7, Aspn, Dpy30, Fkbp9, Map1lc3b, Nupr1, Sema3c, Mpzl2,
Rpl17-ps9, Rps9, Gsto1, Srsf5, Dynlt3, Arl5a, Gm13363, Pon1, Lyz2, Malat1, LOC100048552, Phlda1, Rgs2, Eif4a2, Hsp90aa1, Bmp4, Apoe, Cox6a1, Arln, Cox5b, Ubb-ps, Spint2, Tvp23b, Fdx1, Mal2,
Higd1c, Pebp1, Ptp4a1, Maf, Gm16374, Sh3bgrl, Gm6402, LOC100503055, Aox3, Avpi1, 9630010G10Rik, Scgb3a2, Rpl13, Ly6c1, Rpl18a, Fxyd3, Ndufa3, Lypd2, Selenop, Scp2, Rpl35a, LOC100503721, Appl2, Hadh, Atp5f1e,
Cd36, Rpl17-ps10, Laptm4a, Rai14, Morf4l2, Bsg, Rpl12, Acadm, Ltbp3, Slc15a2, Selenbp1, Cd9, Mrpl32, Wfdc2, BC094435, Me1, Rbbp7, Dynlrb2, Id1, Rpl17, Gm9790, Dynlrb1, Rps14, H3f5, Tpt1,
Ndufs5, Pygb, Ddx3y, Ogn, Gm5805, Id2, Gapdh, Rpl15, 2410006H16Rik, Rps26, Vamp8, Rarres2, Mrpl24, Anxa2, Cdh16, Tsc22d1, Srp14, Gm4076, Maob, Ctsh, Adamts1, Mbnl1, Atp6v1f, Cstb, Pgrmc1,
Fnta, Gstm5, Rpl6, Cyp2f2, Gyg1, Naxd, Atp1b1, Morf4l1-ps1, Dmkn, Cdkn1c, Mrpl39, Cfap141, Tmt1a2, AU021092, Tmt1a3, Cyb5a, Eef1a1, Dstn, Irs1, Rpl9, Lmo4, Paics, Atp6v0c, Rpl32, Chi3l1,
Rpl31-ps17, Sftpa1, Gm10221, Npm1, Retnla, Trf, Cyp4v3, Ndufa13, Krt19, Acaa2, Rpl10, Eif3i, Clic6, Igfbp2, Esrp1, Smim14, GM19420, Erln, Ndufv3, Meg3, Kpna2, Rps3a1, Gsta4, Ero1a, Tbca,
Prdx1, Neat1, Timm8b, Rian, Bnip3, G0s2, Cldn10, Rps28, Cetn2, Rpl3, Uqcrh, Btg1, Gpx8, Emb, Lamtor5, Dlk1, Tmt1a, Higd2a, Lyz1, Klhl9, Gas5, Oat, Rpl34, Pof1b, S100a11,
Rps27a, Rpl7, Foxa1, Igfbp5, Anxa3, Smim15, Rpl7a, Cnpy2, Anxa1, Ccn2, LOC100505088, Romo1, Slc36a2, Trappc2b, Tmem176b, Rpl23, Rnaset2b, Acot1, Rps13, Mgst1, Sdf2, Gata6, Pygl, Il18r1, Slit2,
Rpl39, Lcn2, Ndufb11, Eci1, Lrrn3, Hmgn3, Nrep, Myl7, Cd24a, LOC630855, Lamp2, Snx17, Dpt, Bcam, Gm13430, Zfp36l1, S100a6, Ppp1r3c, Rps29, Pon3, Npc2

Down-regulated or lower (329):
1200015M12Rik, 1200016E24RIK, 3930401B19Rik, Abca3, Abhd17c, Acot10, Acta2, Actb, Actg1, Actn4, Actr3, Adam9, Adh1, Afap1l1, Ager, Agrn, Akap12, Akap5, Akr1b1, Alad, Alas2, Ano1, Anp32b, Anxa5, Aplnr,
Aqp1, Aqp5, Arpc2, Arxes2, Atp5f1b, Atp6v0d1, Atp6v1g1, Azin1, Bex2, Bex4, Ca2, Calcrl, Calm1, Calm2, Capn2, Cav1, Cavin2, Cct2, Cd34, Cd93, Cdh11, Cdipt, Cdkn2b, Cfl1, Chia1,
Cldn18, Cldn5, Clic3, Clic5, Clk1, Clu, Cnn2, Col13a1, Col4a1, Col4a2, Col4a4, Col6a3, Cox4i1, Cox5a, Cox6c, Cpm, Crip2, Csgalnact2, Csrp1, Ctla2a, Ctnna1, Cttnbp2nl, Cxcl15, Cyc1, Dag1,
Dbi, Ddb1, Ddx3x, Depp1, Dpysl2, Dynlt1a, E430024C06RIK, Ear12, Ear3, Ecscr, Eef2, Egfl6, Eid1, Eif2s3x, Eif3f, Eif3g, Eif3k, Eif4h, Eif5a, Eln, Emp2, Enpep, Epas1, Erdr1x, Errfi1,
Ets2, F2r, Fabp5, Fau, Fbln5, Fbn2, Fkbp1a, Flna, Fnbp1l, Frmd4a, Fstl1, Fth1, Ftl1, Gadd45g, Galnt18, Gde1, Gimap4, Gipc2, Gja1, Cycs, Gm10268, Gm10269, Gm10335, Gm11847, Gm2710,
GM3601, Gm5526, Gm6788, Gm7334, Gm8225, Gnai2, Gnb2, Gng11, Gprc5a, Gpx1, Gpx3, Gsn, H19, H2ac23, Hbb-y, Hc, Hmgcs1, Hnrnpa0, Hnrnpa3, Hopx, Hpcal1, Hs2st1, Hsp90ab1, Hspa8, Icam1,
Icam2, Idi1, Ier3, Ifi30, Igf2r, Igfbp6, Ilk, Iqgap1, Itga6, Bri3, Jun, Kank2, Kitl, Klf15, Klf4, Kras, Krt7, Krt8, Lama3, Lamc1, Lamp1, Lbr, Lgals1, Lgi3, Lmo2,
Lox, Lpcat1, Lrrc58, Lyve1, Matn4, Mcl1, Mest, Mfap4, Mid1ip1, Mki67, Mpc1, Msn, Mtch1, Muc1, Myadm, Myh14, Myh9, Myl12a, Myl6, Myo1c, Nckap1, Nckap5, Ndnf, Ndst1, Ndufs2,
Nedd4, Nexn, Nme2, Nnat, Npnt, Ear2, Nrp1, Oxct1, Pacsin2, Pakap, Pals1, Pard6b, Pcbp2, Pcna, Pdpn, Pecam1, Phldb2, Phyh, Plac9, Plpp3, Pltp, Plvap, Postn, Ppid, Ppp1cc,
Ppp1r14c, Ppp1r3b, Prdx6, Cap1, Psmd8, Ptgr1, Ptma, Pxdn, Pmp22, Qki, Rac1, Rack1, Ramp2, Ran, Rap1b, Rasl11b, Rbm45, Rbms1, Rbp1, Rdx, Rgcc, Rhob, Rnase4, Rnf145, Rpl11,
Rpl13a, Rpl14-ps1, Rpl19, Rpl22, Rpl22l1, Rpl26, Rpl28, Rpl35, Rpl4, Rpl8, Rplp2, Rps10, Rps11, Rps12, Rps15, Rps18-ps6, Rps19, Rps27rt, S100a16, Scd1, Scd2, Scgb1a1, Scn7a, Scnn1g, Secisbp2l,
Septin4, Septin7, Serpinb6b, Serpinb9, Serpinh1, Sftpc, Slc25a5, Slc34a2, Slc39a8, Smc4, Snhg6, Snrk, Snrpd2, Snx3, Sparcl1, Sptan1, Srgn, Tagln, Taldo1, Tbx2, Tgfbi, Tgm2, Timp3, Tinag, Tjp1,
Tkt, Tmem204, Tmsb10, Tmsb4x, Tns3, Tpm3, Tpm4, Tprg1l, Tspan13, Tspan8, Tuba1b, Tubb5, Txn1, Txnip, Ubl3, Vcl, Vcp, Vdac2, Vegfa, Vim, Vnn1, Wdr45, Wnk1, Wwtr1, Xist,
Ybx1, Ywhab, Ywhae, Zfyve21
